Gene list: GSE82104,GSE82299 1 V 2 ACRIFLAVINE HUMAN
Species: Homo sapiens
Database: Enrichr library RummaGEO DrugPerturbations 2025
Study: GSE82104, GSE82299
Set type: genes differentially expressed after treatment with a drug or compound
Resource: https://rummageo.com/

Up-regulated or higher (30):
TSTD1 MFNG DHRS7B KISS1 FAM24B KRT81 IFIT2 UBASH3B LYRM1 F3 EGLN1 FAM107B SLC2A1 AKAP12 KDM3A AK4 EPOP FOSL2 H1-2 STC2 VDR ARHGEF28 ICAM1 AMOTL1 GDF15
MYO1E TINAGL1 ELOVL2 MFSD2A EZH2

Down-regulated or lower (46):
- ACD (ACD shelterin complex subunit and telomerase recruitment factor)
- ADGRA3 (adhesion G protein-coupled receptor A3)
- ARL4C (ARF like GTPase 4C)
- CACNA2D1 (calcium voltage-gated channel auxiliary subunit alpha2delta 1)
- COL1A1 (collagen type I alpha 1 chain)
- COL26A1 (collagen type XXVI alpha 1 chain)
- COL9A3 (collagen type IX alpha 3 chain)
- CPQ (carboxypeptidase Q)
- DECR1 (2,4-dienoyl-CoA reductase 1)
- DNMT3A (DNA methyltransferase 3 alpha)
- EPHA7 (EPH receptor A7)
- ERC1 (ELKS/RAB6-interacting/CAST family member 1)
- FIG4 (FIG4 phosphoinositide 5-phosphatase)
- FLG (filaggrin)
- GPC6 (glypican 6)
- H6PD (hexose-6-phosphate dehydrogenase/glucose 1-dehydrogenase)
- HFE (homeostatic iron regulator)
- HGSNAT (heparan-alpha-glucosaminide N-acetyltransferase)
- HIP1 (huntingtin interacting protein 1)
- HSD17B4 (hydroxysteroid 17-beta dehydrogenase 4)
- IDH1 (isocitrate dehydrogenase (NADP(+)) 1)
- IL1R1 (interleukin 1 receptor type 1)
- KIFAP3 (kinesin associated protein 3)
- LANCL1 (LanC like glutathione S-transferase 1)
- LRRC45 (leucine rich repeat containing 45)
- LRRC8B (leucine rich repeat containing 8 VRAC subunit B)
- LTC4S (leukotriene C4 synthase)
- MSI2 (musashi RNA binding protein 2)
- NNT (nicotinamide nucleotide transhydrogenase)
- NR2F1 (nuclear receptor subfamily 2 group F member 1)
- PHKB (phosphorylase kinase regulatory subunit beta)
- PWWP3A (PWWP domain containing 3A, DNA repair factor)
- RABGAP1L (RAB GTPase activating protein 1 like)
- RNF145 (ring finger protein 145)
- SESTD1 (SEC14 and spectrin domain containing 1)
- SH3BGRL (SH3 domain binding glutamate rich protein like)
- SLC35E2B (solute carrier family 35 member E2B)
- SLC39A11 (solute carrier family 39 member 11)
- SLITRK6 (SLIT and NTRK like family member 6)
- SORBS1 (sorbin and SH3 domain containing 1)
- SOX4 (SRY-box transcription factor 4)
- TAF9B (TATA-box binding protein associated factor 9b)
- TMEM278 (transmembrane protein 278)
- TMTC4 (transmembrane O-mannosyltransferase targeting cadherins 4)
- UNC5C (unc-5 netrin receptor C)
- ZNF512 (zinc finger protein 512)
